# AC-76-BB72_0.01uM

Organism: Homo sapiens
Source: Harmonizome dataset NIBR DRUG-seq U2OS MoA Box Gene Expression Profiles
Set type: drug perturbation
Association: gene-drug perturbation associations by differential expression of gene following drug perturbation
Measurement: gene expression by RNA-seq

Dose=0.01uM, Norepinephrine, alpha-Adrenoceptor Agonists;beta-Adrenoceptor Agonists targeting ADRA1D, ADRA1B, ADRA1A, ADRA2A, ADRA2B, ADRA2C, ADRB3, TAAR1 (Novartis, 439260)

Increased expression (53):
RPS29, RPS21, RPL37A, UBB, RPL38, RPS15, TPM2, POLR2L, TMEM205, PSMC3, EIF5AL1, RPLP2, LGALS1, PPDPF, C12orf57, TMEM109, FAU, ROMO1, POLR2F, NDUFA2, COX6B1, NDUFB7, NDUFA9, NDUFB9, COX5B,
SEM1, MICOS13, RPS5, NDUFA11, MRPL14, RPL35, UQCR11, ATOX1, RPL18, TIMP1, C19orf33, C5orf46, UBC, LAMTOR4, RPL34, UQCC3, RPS7, SSR4, SNRPD2, NDUFB10, FIS1, SNRPB, RPS27, COX8A, UBA52,
CCNB1, RPL28, GAPDH

Decreased expression (26):
WWC2, DUSP12, ITGA7, CHMP1B, GPR176, UBAP2, RPUSD4, TARDBP, C11orf58, CASP7, PHYH, EIF1, TEAD3, EMB, TNRC6B, USP46, IER2, MARCKSL1, ACER3, TMEM63A, SF1, LRRC37B, DDX54, PRKCA, LBX2,
CMPK1

Link: https://pubchem.ncbi.nlm.nih.gov/compound/439260
